Organism: Mus musculus (genes given as human orthologs)
Source: Harmonizome dataset GEO Signatures of Differentially Expressed Genes for Transcription Factor Perturbations
Set type: transcription factor perturbation
Association: gene-transcription factor associations by differential expression of gene following perturbation of transcription factor
Measurement: gene expression by microarray

Increased expression (529):
H3-3B, KPNB1, EIF2S2, SMPDL3B, POMP, ATOH8, CDT1, RPA2, H2AC6, EMB, GLIPR1, RCC1, SLC25A15, MIS18A, HNRNPDL, MTCH2, MRPS26, SELENOH, NFIC, UHRF1, ACIN1, NUP43, TMPO, LLPH, SPIN4,
FEN1, NOP56, PPP1R11, FLNA, NCBP3, KAZN, HNRNPLL, MPHOSPH10, PLAGL2, BIK, EHD4, CENPN, SNF8, SF3A2, SNRPB, EEF1E1, DNAJC9, EXOSC2, HAT1, TMEM167A, TSR1, EIF6, SSRP1, CDC25A, TIMELESS,
GFER, HSPA14, TAMM41, ID2, QRICH1, MCM3, EXO1, ID1, MSH6, RIF1, SNIP1, MCM10, SNX5, MYBL2, PCNA, TRIM39, DOK4, CMC2, PRPSAP1, RPS27L, PKP4, ADK, TPX2, STUB1, NME4,
POLR3D, H2AX, KCTD5, USP39, IMPDH2, BLMH, CKS1B, MED8, LPAR2, RAD51, GRWD1, BRCA1, MAK16, PTPMT1, SUV39H2, RIOK2, SRSF11, LRR1, CDC7, ORC2, TMOD3, RBBP8, DPM2, TRIP13, NUDCD2,
DENR, EPB41L1, PCLAF, DDX39A, PI16, ACP3, MCM2, FAM111A, SOCS2, CDK4, SGO1, MRPS34, HAUS3, NANP, ENY2, ATXN7L3, HSPA5, PHIP, HDAC1, PIK3R1, ZIK1, IGFBP7, IL6ST, GLE1, UQCC2,
UBE2F, HINT1, BYSL, DDX39B, RBBP6, PRIM1, SMARCE1, FBL, SRSF7, SNU13, RPP30, MCM7, APPL1, NDUFB2, TXNDC5, SEH1L, CLNS1A, LARP1, FST, SERF2, MED20, GEMIN6, RAD51AP1, TBX2, MRPS25,
RMDN3, PIN1, AK3, PAQR4, FIGNL1, CDC34, NME1, ZMYND19, PLAUR, BANF1, OSGIN2, SETD1A, DPY30, NUP35, NIPA2, HAUS8, TIMM17A, TIPIN, NASP, SKP2, CBX1, SLC7A6, SUMO3, HRAS, SCT,
AURKA, LOC101929469, SCN1A, CCNF, WTAP, DCTPP1, TEX261, ANGEL2, RRM2, BLM, DDRGK1, NFYB, CDK7, SHMT1, RRP15, HNRNPH3, FAM32A, DLL4, PSMC6, DLX1, AMD1, RWDD4, NUSAP1, BUB1, ADAM12,
CEBPZ, DIAPH3, SUPV3L1, ASF1B, SRP9, PPIH, PTCD3, UTP4, PITRM1, RNASEH1, MCM5, KIF22, GINS1, ORMDL2, TP53RK, CLIC1, UBAC1, PIP4P2, FASTKD4, NGFR, WDHD1, RER1, RPS24, XPO4, CACYBP,
DBF4, TAF9, LRPPRC, ATMIN, HDDC2, CHEK1, GLUD1, TRIM26, TRIM28, AZIN1, SET, PHACTR1, UBA2, PLK4, PNP, UBE2C, FBXO9, NKX2-5, PGP, NEDD8, URM1, DEFA3, MYD88, BRIX1, CCNB1,
VASH2, CCSAP, DUSP2, HNRNPUL2, PA2G4, CDK2, POLR1B, ZSCAN5B, PSMC3IP, CCL27, SAE1, NOP10, CPLX1, MTA2, GABPB1, ZBTB2, MALAT1, DDX18, ELAVL1, RPL7L1, CDK1, SEPTIN11, NUP62, HAUS6, TNRC6A,
FSAF1, TIMM23, APOOL, RBM17, ESF1, ZWILCH, CCND1, RAMP2, NAP1L4, RRP9, DTL, TOP1, NUDT19, PODXL, IFRD2, SNHG1, PPIF, UBE2T, PDSS1, PRPF31, EIF3J, CDCA5, TBL2, GCLC, RFC5,
PUS7, MANF, MCM4, WDR55, THOC2, PIMREG, DDX52, PRPF8, MRPS18C, RNF121, PREP, SRM, PURA, CNOT3, H2BC9, IL23A, SUMO1, CHUK, ZNF106, METTL3, OXCT1, KIF5B, SHCBP1, WWC2, ZDHHC3,
TDRD3, IGFBP5, SLFN13, PTRH2, HDGFL3, TUBB4B, PTMA, CAMK1D, DRC4, DTYMK, MRPS7, MRPL18, PTGER4, EME1, CDIPT, SOCS4, EMC7, PRRX2, HCCS, TINF2, PKNOX1, CORO1A, LIPT2, MRPS2, SINHCAF,
DDX3X, RFC2, TULP4, MTREX, LPP, LSM2, MGLL, OGFRL1, USP1, TCF19, INTS6, ID3, HYAL2, TMEM97, RNPC3, SALL2, KIF2A, GSK3A, ANKRD10, RARS1, BMPR1A, WDR12, CCNE1, NCAPG, TNPO3,
DNA2, NCOA5, SELENOS, AKAP8, NIP7, NR2F2, DNASE2B, AKR1B1, PLSCR1, FBXW2, EIF5, RFC3, LAMTOR1, PTPN2, LIN7C, RBM10, RRM1, ARHGDIG, RANBP2, CAD, DSN1, PDX1, EIF4EBP2, HMGN3, SLC12A2,
LPCAT1, NAA20, HELLS, HSPBP1, LMNA, SMS, POMT1, PSMA6, ARL14EP, GART, IPO5, SNRPG, EXOSC9, ANLN, KIF18A, WDR46, TAB2, MRPL4, XPO1, SSB, NUP153, MAT2A, NUP155, E2F8, KNOP1,
SS18, CENPK, PSMD14, CDR2, VCAN, MEA1, CEP55, RBM19, RTKN2, CELSR2, EIF4EBP1, PEDS1, NUCLEOLIN, BAZ1B, CHCHD4, MSH4, NDUFV2, MCM6, TBX3, POLE2, BRD3, AGPAT5, SMN1, CWC27, HMGB1,
PTPRG, RBM6, NSUN2, DUT, PHLDA2, CKAP5, NAP1L1, THOC1, WNT5A, FOXM1, LYAR, EMC4, AHCY, ZNF644, CNBP, AEN, TTC27, AURKB, PSMC3, RANGRF, CTBP2, MAP3K5, RNF8, TAF12, SLC1A1,
ZDHHC16, NRP1, BRD7, CBX5, ZFR, MIX23, ZMYND11, NUP98, CDK2AP1, CSNK2A2, PPAT, PDAP1, TOP2A, SRSF6, HACD3, MYBBP1A, PCM1, CNEP1R1, H2AJ, PNN, ALYREF, NUDT3, POLR3G, RUVBL1, UBE2I,
YRDC, SUZ12, CHTF18, GALNT6, ZFP64, PHF5A, ECD, CHAF1B, ATP5MC3, GTF2H2, NUP85, DERL2, SLC12A7, STK24, GORASP2, MFAP1, ZNF503, SENP6, NHP2, RPA1, RAD18, HMOX1, HEATR1, XRN2, RRP12,
TUT7, BAX, TP53, INCENP

Decreased expression (895):
CD81, MXD4, ITM2B, SCARB2, ACE, PNRC1, PRKAR1B, MGARP, ACSS2, CTTNBP2NL, PROM1, RNF2, ARAF, PADI2, SHC1, PYGL, AGPAT3, CUX1, WNT11, NAT9, ZEB1, TSPAN2, ALDOA, GALR1, MASP1,
CD74, HCFC1R1, PDLIM5, C1S, SEC24D, DYNLT3, RPN1, SNCG, MIA3, ZNF740, SMPD3, RPE65, KLF9, GNPDA2, SELENBP1, PTTG1IP, OAS1, FOLR1, SEL1L, TRPC4, TXNDC9, DACT1, EGLN3, BSG, ACVRL1,
ARVCF, ALDOC, SLC2A3, ZFYVE26, RHOB, DDB1, TNK2, MIIP, CD82, NECTIN2, RAB27A, PDCL2, OGA, CALU, HSPB8, PAPOLA, RSPH9, CNTNAP2, NDRG1, SLC8B1, LTK, CDIP1, SCARB1, SLC12A8, IFT38,
MEG8, RALGPS2, FXYD7, GIPC2, KLHL22, GCNT2, WDR54, EARS2, USP20, THRSP, GNA13, REEP2, FBLN1, TMED10, ARSA, TECR, COPE, ISG20, IFT122, IDNK, PGK1, MKNK2, GSTM5, PLEKHB2, ATRAID,
ACKR3, NEK7, PNCK, RPS25, ERBB3, NIT1, SUSD2, SYNJ2, NUDT14, LAMA4, CLTC, CYB561, GALE, SYT9, ST8SIA1, CMTM8, ROGDI, TENM1, IFIT1, FLOT2, STOM, ISG15, CCNG2, CACNB3, ZC3H14,
ITGA3, SNRK, P4HA2, GNAI3, SCD5, CD274, GALT, SEMA4D, ADAM23, PRNP, COA5, IDH3G, SNURF, PNPLA8, STAT2, BNIP3L, PCP4, TLE6, NDRG4, DCAF4, EFTUD2, TRIM35, EMC3, ZC3H7A, AMPD3,
DNAJA4, MCEE, G6PD, PITPNM1, MTSS1, RFFL, FBXW11, UBQLN2, ATP6V1A, GMPPA, ACHE, MCUB, RTP4, PTPRU, SERPINE2, TRAF3IP2, MBOAT2, STRN4, CRB3, NOL3, RGS3, PF4, KLRB1, OPHN1, PIK3R2,
PMVK, ANKRD6, AP2M1, OXR1, LIMCH1, NIPSNAP2, IFIT2, TSPAN31, SEPTIN5, BMP5, MYH14, MAGED1, SMAD4, SMARCA1, RAB7A, GNB4, CDK5RAP3, BMF, ACYP1, VPS41, TRAPPC1, HSPA4L, RCN3, ATP6AP2, RGS5,
TM7SF2, TESC, LPIN1, CMBL, MTCP1, BTBD1, PPP4R3B, NEURL1, MYO6, PCDHB9, TRABD, SEC14L1, APBB1, ALDH9A1, GEMIN8, NUDT7, MKRN1, BHLHE40, PPOX, COL22A1, PDRG1, CYP2B6, LBP, DGUOK, FMO3,
GOLGA5, NUDT16L1, FXYD1, ARHGAP23, NRCAM, DMKN, BAIAP2L1, WDR26, SLC12A5, PCDHAC2, LMO1, SHARPIN, ECH1, TMEM135, MAGEE1, TAP1, LITAF, TUSC3, TAOK3, ASL, TPD52, ATP1A1, HADH, FKBP9, CLMN,
SYT1, CPT1A, GPX3, GABBR1, PDGFC, PFKM, CLCN5, CCNI, PAK1, ETV1, USP22, CCDC85A, ADGRG1, ATG7, PI4K2A, HR, SNX18, ATP6V1D, PTGR2, DYRK1B, RASSF8, DNAJB13, UBXN4, NDUFV3, CDA,
SCN3A, GSN, QDPR, UCP2, GPD1, SLC35A2, SYNGR1, CYP2C18, ASAH1, AHDC1, NR6A1, BFAR, IYD, EMID1, PRSS2, SEMA4G, TAPBP, DOCK6, CLSTN3, OSBPL2, TTYH2, TMEM176A, ERO1A, SAMD11, HS2ST1,
TGS1, SEC23A, SULT1D1P, SYT6, B4GALT3, RAB3A, FRS3, SLC35G3, AHCYL1, LAMTOR2, TGOLN2, CTDSP2, GFUS, SELENOF, PIP5K1B, NPTX1, RTN3, CAPN9, RELL1, PSTPIP1, MBNL1, ACO2, LGALS3BP, ANXA2, SCG3,
APLP2, SVIL, PFN2, RUSC1, ELOVL7, YPEL3, TSPAN7, BABAM2, PHF1, CYSTM1, ABCC5, SRGAP2, DNM2, CHD4, IFITM3, BMP4, FSTL1, SARS1, MXRA8, UCHL1, RESP18, RAB10, TNFRSF1B, SLC29A4, IFITM2,
PRSS3, PDZK1IP1, DVL1, DYNC1H1, RPTN, DMTN, HLX, LGMN, PACSIN2, CAMK2B, VAMP3, TMT1A, DENND10, WDR6, MAPK10, ERGIC3, RNF112, IFI35, FRAT2, PPT1, POLD4, BLCAP, GDI1, NAGLU, SCML4,
CAMK2D, TPP2, SRPK2, FBXO3, MUC4, CLIP1, TUBA8, LRIG1, PARP10, CALM1, PSTPIP2, TEX264, FXR1, RNF115, TSPYL1, ENO2, DKK3, SLC31A1, DPYSL5, ST6GAL1, ETFRF1, RAB28, ATG4B, GALK1, DDX17,
PHGDH, DESI1, HHATL, BKGD, GPX4, PACSIN1, GNS, ELAPOR1, CACNB1, NAXE, ZNRF2, ADSS1, FICD, ATG101, TIMP2, CANT1, DNAJB6, ADPRH, SSPN, TGM2, COQ3, TRAPPC6A, ANGEL1, AKTIP, MXI1,
CDC42, ITPR3, SLC7A4, PTPRS, GSK3B, MYO1B, COPG2, NOP14, TSPAN13, PRRC1, SUOX, IGBP1, PLA2G2E, AKR1A1, RDH11, GNB3, CTSZ, NCK2, WASL, HBG2, NODAL, WSB2, ATP13A2, TMEM63A, CLN3,
SLC39A3, PTDSS2, ZNF143, SIN3B, UBL5, PDE1C, APP, OPTC, ENPP5, CD47, ALDH6A1, PLEKHA1, MFN2, FGGY, SOX6, DMAC1, FAM234B, EPHX1, ST6GALNAC5, UROD, SEM1, DCTN4, SLC6A14, UBE2H, MSN,
FIG4, PGRMC2, MAGED2, PPP2R5C, STAT5A, PDCD4, DPP6, POLDIP3, ANO10, MKLN1, TRAP1, OSBPL9, DNAJC18, SLC26A4, NRAS, CST3, TBC1D22A, ACSL4, PYCR2, RPRD1A, SDHC, ABCB6, TPP1, SRR, HPCAL1,
SARAF, PTPRN, GDPD5, ZFAND6, SEC22B, NARF, EIF2D, SOCS3, BROX, TPGS1, INPP5A, NSG2, TTC7B, SPNS2, CRYZ, MSR1, COPZ2, CARD19, ALPL, EXTL2, ENPP1, NOS1, SLC39A1, RAB40C, ADAMTS4,
FXYD6, KLF3, S100A13, GAS5, LNX1, ITM2C, SLC38A2, LMBRD1, PACSIN3, TTR, AXL, NRROS, DUSP3, PIP5K1A, GID4, WBP2, IFNA2, FHIT, SLC9B1, PPFIBP2, NOCT, CTPS2, BTG2, MYO1F, SMIM11,
PCP2, MPP1, TMEM53, COL18A1, BCAP31, CHURC1, COPZ1, MTMR3, PABIR1, GNAO1, P2RX4, SSBP2, LIMA1, EPB41L4B, FDFT1, RPL3L, NTRK2, IRAK1, MTMR9, TBC1D23, SLC67A1, TMEM176B, FBXO25, LTA4H, FOXD1,
NFAT5, CCL25, SOSTDC1, CAV2, NOTCH2, AP5S1, ENOX2, CPSF3, DUSP11, KIF3A, PKN1, WWTR1, MAPRE2, FOSL2, NT5E, AGFG1, PHF3, ACTN1, EPOR, ADRA1B, ANGPT2, HKDC1, UGCG, RSAD2, FBXO2,
SREBF1, KDELR3, ENO1, PEX16, RDH12, ECEL1, MAF1, SEC62, AMPD2, PSD, RTN1, TRIOBP, SGCA, ACBD3, POFUT3, LARGE1, VRK2, CDK14, H2AZ2, CDKN2A, MIMS2, PDE9A, PC, SERPING1, SH3GLB2,
PDXDC1, PARN, SLC48A1, PHF20, R3HDM1, DUSP26, MAB21L1, STXBP1, ABLIM1, PLLP, TMEM165, CNTN3, DNPEP, MFF, ABCC3, PSEN1, GPC1, PEBP1, TNNT3, TBC1D15, TRIM46, HYI, SLK, PAPLN, TLCD2,
CBR4, JTB, NCF1, FTO, TPRA1, SLC38A10, AIM2, TRIM25, RBFOX2, SND1, NCF2, PEX5, PIAS1, MST1R, TSPAN17, PCBP4, SSBP4, MX1, ACADVL, WBP1, ZNF277, PSAP, AACS, GBA1, SUN2,
SRPRB, PEF1, SLC16A1, TMEM191C, TAP2, KCNAB2, FAH, RASA4, SLC30A2, TC2N, FAM91A1, RAB11A, JAK1, GRINA, OLFML3, L1CAM, GGA2, TMEM106C, HBP1, GRHPR, FAM114A1, EIF4B, FNTB, GSTM1, CLU,
KLHL24, SLC11A1, RNF19A, MYL4, POLR2H, SERINC3, PBX3, SLC25A29, FETUB, ANXA4, OGFOD3, GSTM2, TMIGD1, COL25A1, MACROD1, MYH3, POLR3A, MYO5A, ORC1, PABPN1, EIF5B, NNAT, ERF, TIPE1, TUBB,
SPAG5, KIF2C, TTI1, NDUFA8, FER, RBM3, OSTF1, CYP3A7, POLR1A, CDC6, YTHDF1, DHX9, COQ7, SNAPC3, BMS1, NDUFAF4, ANAPC1, BCCIP, NOP2, SMG5, PLK1, PRP4K, PRPF19, METTL17, GJD4,
RFLNB, PHF10, CSGALNACT2, PRPSAP2, DDX21, TRIR, ATP5MF, SRRM2, SPPL2A, RBM28, SIGMAR1, HJURP, NUP107, SMC4, CRAMP1, CDC20, FANCG, PSMD5, LUC7L3, ABHD12, PLAC8, LEF1, IGF2BP3, SLC35B3, ABHD17C,
TFDP1, TARBP2, GALM, EIF5A, NCAN, BLTP3B, CEP152, AOPEP, SLBP, PUM3, BAMBI, MRPL42, ZNF428, EMC6, TOPBP1, NECTIN4, GRB2, CDH6, SYNCRIP, UBE2E3, PTPN11, HSPH1, TSLIG3A, PSMC4, EBNA1BP2,
HNRNPAB, PPP1CA, PCGF6, CDC37L1, ENTR1, HPF1, NOP9, MINDY3, POLR3E, TPM4, TPM2, GPX1, MRPL2, DBH, MTHFD2, PYCR3, CARTPT, CENPQ, DPH2, VTI1A, NUP37, ABCB10, AQP9, GTF2E2, RFC4,
SLC23A2, GATAD2A, PSME3, PPA1, NFXL1, RPF2, USP4, UBE2D2, SF1, ARPP19, DHX16, PLCB4, ACOT9, SAMD4A, H2AC25, ENPP3, AXIN1, KCTD20, CDCA7, POLA2, SON, COX5A, IMMP1L, PKP2, NOLC1,
CKS2, CTNNBIP1, ASXL1, PECR, MDP1, MTDH, SSNA1, KIF11, GRHL1, TMEM208, OTUD4, MRTO4, RAB5IF, DHRS4, CDC25B, MRPL46, PSMB6, TLE3, TACC3, MRPL19, GCSH, WEE1, BOLA2, ACVR1, SEC61A1,
ELOVL4, GMNN, TRMT2A, LENG8, FNTA, GID8, CDC25C, PTBP1, NUP58, APEX1, CCDC86, NAA38, DNAJC24, MEMO1, NDUFS4, SLC30A5, LSM3, ITIH2, PSMB5, CDKN1A

Set: tcof1_15522210_neuroblastoma_gof_mouse_gpl339_gds998
Study: GDS998
Link: http://www.ncbi.nlm.nih.gov/geo/query/acc.cgi?acc=GDS998
